# CRCGN016_MCF10A.WT.HP_24H:B13

Organism: Homo sapiens
Source: Harmonizome dataset Carcinogenome Chemical Perturbation Carcinogenicity Signatures
Set type: small molecule perturbation
Association: gene-small molecule perturbation associations by differential expression of gene following small molecule perturbation
Measurement: gene expression by L1000 assay

TCDD-dioxin 0.1 um perturbation at 24 h in MCF10A.WT.HP (Carcinogenome)

Increased expression (227):
ADAM10, TLR4, TLR8, FPR2, ADO, PWP2, CRELD2, COMP, GATD3, PTPRJ, PFKL, TRAPPC10, TLR1, IGHMBP2, CCL11, FBXL6, RIPK4, LILRA6, NADK, PTGER2, CPSF7, TGFB3, GASK1B, LILRB2, ARHGEF11,
IL1B, CCR2, DTX4, RAG2, MCTP1, PTGER4, TRABD, STX11, CPT1B, PLXNB3, CENPB, ZEB2, FMO1, ZNF12, LILRA1, PLXNB2, MYLK3, ZNF180, TLR6, CAPN15, ADGRE2, NOX4, AP2M1, CRNKL1, LOC102724560,
BRWD1, RASA3, DENND2A, P2RY13, MTG1, CLEC4A, EPYC, KLHDC3, LAP3, KCNJ2, DHX16, MKNK1, AFAP1, RTN2, NRBF2, MYBPC2, MILR1, CLIP2, HTR2C, TIPARP, KLRC4, FPR1, ARFRP1, SUPV3L1, GPR65,
UBE2D1, PBLD, DYNC1I1, SLC44A1, HMHB1, SIGLEC9, SMC6, MINDY2, SETD4, PPP2R1A, BYSL, ACVR2A, H2BC21, GNB2, ANKH, CD101, C5AR1, STK38, ZFYVE16, ZNF350, ZNF223, SLC12A7, RYR2, RECK, ZNF227,
PTTG1IP, INTS1, DCTN1, DROSHA, SLC4A2, SMG9, SULF1, ETV7, FBXL12, HSPA6, RCBTB2, MAD1L1, IGF2BP3, APOL1, OGN, CYRIA, SLC25A1, ACAA1, CTNND1, MCCC1, CASS4, MED22, PPP6R2, NIPSNAP3B, LOC102723996,
MEST, FCAR, NUAK1, TLN2, ZKSCAN4, CCR3, MORC3, GDF3, ERCC6, CDK10, PLEKHA2, ATP1A3, SLC25A13, MUS81, APBB1IP, TXNL4B, PARP8, PDCD1LG2, TJP2, RAPGEF1, CCR1, CLEC5A, LATS1, HNMT, DDR2,
CMTR1, ZNF480, CNOT3, CDK9, DNM2, TTLL12, PTPRK, ZNF112, ADGRB2, GIMAP4, SH3GLB2, CSF2RA, EIF4EBP1, HLCS, SFRP4, PCDHB8, NUP42, AGPAT3, SLC12A8, SLC12A9, MGAM, EDC3, CXCL11, GLT8D2, CD300C,
ZFP36L1, EIF3B, HSD17B2, SBF1, CAPN5, COL8A1, FXN, NUP155, VPREB1, MTA1, UGT1A10, CDC37, ZNF692, ADGRE3, NFE2L3, OGFR, ATP13A2, NOP2, R3HCC1L, GPR132, FYB1, KERA, CD96, SYNJ1, PIK3CG,
MTHFSD, GPR22, NCKIPSD, IL24, BNC2, GCH1, XRCC3, ZNF780A, THBS1, CTSE, LIPC, MCM3AP, ZKSCAN8, EHBP1L1, ADAP1, TLR7, RHOBTB1, PTPRB, SLC7A7, PRKG1, DNAH17, P2RX7, ZNF37A, CCRL2, TAF1A,
OSBPL11, TPD52L2

Decreased expression (77):
BASP1 GOLT1B CRK HACD3 TUBB6 C1QBP ERGIC2 GDF15 TP53 RETREG3 TSPAN31 TYROBP EIF3I YAF2 PDCD4 RNF11 MEAF6 F7 TRAM1 ARID4B C1QB HYAL2 TUBG1 ARPC1B CPM
MRPL18 MED21 GPBP1L1 EMC3 SPX CTSB TMED1 LRBA PRPF8 DLAT TENT5A PCCB NDUFV2 UQCC1 CAP1 NYNRIN RWDD1 PURA STAMBP YIPF5 IFT46 RAB11A LRRFIP1 DBNDD1 MRPL49
ARCN1 TBC1D10B MAP4K1 GET1 ELL2 TSPAN3 TBC1D9 GATAD2A FOXD1 TIMP4 TRIP12 TMEM135 GTF3C3 DRC9 TCIM SEC31A NUDT9 CBR1 ARHGEF17 NME4 DNAJC1 LIN7A ORMDL2 NR3C1 ALG6
SLC35E1 DEF8
